Organism: Homo sapiens
Source: Harmonizome dataset LINCS L1000 CMAP Signatures of Differentially Expressed Genes for Small Molecules
Set type: small molecule perturbation
Association: gene-small molecule associations by differential expression of gene following small molecule perturbation
Measurement: gene expression by L1000 assay

Increased expression (42):
AKR1C1, AKR1C2, SLC2A6, SELENOP, CHRDL1, SAT1, MYO6, SCD, FEZ2, HTATIP2, ACLY, FADS1, CTSZ, SCGB1D2, AMPD3, CTSH, DDIT4, FXYD3, SCGB2A1, TSPAN13, RASSF2, DHCR7, SEPTIN10, CHI3L1, TCIM,
ME1, ACSL3, ASPH, SCNN1A, SCGB2A2, 1060P11.3, SLC7A11, MGLL, FOXO3, NQO1, NPC1, TBC1D8, GPC3, STK39, TNFSF10, INSIG1, MAP4K4

Decreased expression (7):
EXOSC4 HACD3 HOXC6 ID4 PPFIBP1 PRKCA RRS1

Gene list: BRD-K89997465_-666_MCF7_6.0_h_10.0_um
